# Tox Reinforces Longevity Exhausted GSE131643 1.1

Organism: Mus musculus
Source: Enrichr library RNAseq Automatic GEO Signatures Mouse
Set type: genes differentially expressed between conditions of a GEO RNA-seq study

Up-regulated or higher (250):
Tesc, Synpo, Gpr183, Mboat1, Mgat1, Klra4, Larp1b, Itm2c, Zfp959, Exph5, Tspan31, H2-Q2, Cdc42ep1, RP23-385G14.1, Xxylt1, Gm15854, Cfap36, Npdc1, Tmem231, Klk13, B4gat1, Satb1, Meis3, Rpp40, Cxcl11,
Slc28a2b, Ece1, Gna14, Tpbg, Cpne3, Usp33, Scart2, Jmjd8, Egr2, Rundc3a, Klhdc8b, Lrp6, Rac3, Fam234b, Eno2, Gm16242, Afap1, Ntrk3, Ccr2, Tgif1, Tnfrsf26, Fn3krp, Zfp219, Nck2, Poglut3,
Inpp4b, Ica1l, Clec2g, Pdxk, Dynlt3, Trdv4, Sgsh, Slc26a11, Tgfbr3, Tmem154, Ramp3, Dzip1, Cfap418, Ankrd13b, Klra1, Tlcd2, Klrc2, Ccdc62, Kras, Lamp1, Pfn2, Lif, Tnfrsf4, Sostdc1, Bace2,
Matk, Myb, Nrn1, Emp1, Gm6641, Mpp1, Cd40lg, Tnfsf11, Btla, Mfhas1, Cst7, GM28048, Csf1, Nt5e, Tbc1d4, Asap1, Tnfrsf22, Desi2, Mccc2, Metap1d, Ly6a2, Ccr4, Rhbdl3, Esm1, Plat,
Tnc, Il21, Zbtb7b, Gldc, Lipo3, Dock4, Klrc3, Csgalnact1, Rnf13, Cxcr4, Tiam1, Ly6e, Ivd, Krt83, Lrrc8d, Nt5c2, Hdac10, Ptpn6, Rnpepl1, Gm15280, Igflr1, BC064078, Man1b1, Rab37, CR936839.1,
Maf, Mpzl3, Plxnc1, Lrig1, Gpr155, Plcl1, Endod1, Cbx7, Plscr4, Gstt3, Dph6, Slamf6, Setd6, Amd2, Ext1, Snx30, Slc15a2, Rnf157, Nek7, Pik3r2, Tnfsf8, Ssbp2, Tspan32, Angptl2, Tmem181b-ps,
Nos1, Slc35a1, Ptprk, Tespa1, U2af1l4, Psen2, Crppa, Ccdc28b, Ecel1, Ehd3, AI854703, Klrg1, Smim3, Ccl1, Gm28438, Klra5, Cyb5rl, Gdpd5, Atp9a, Mcfd2, mt-Cytb, Dalrd3, Tcf7, Gm44503, Sema6b,
Gpm6b, Ms4a4c, Akap19, Abhd4, Smyd5, Rnf19a, Hapln1, Wdr41, Icos, Bmp7, Amz2, Prkca, Plcb2, Cldn10, Ptprs, Slc25a42, Il12rb2, Cma1, Abhd17c, Gga3, Tasl, Cd9, Uros, Hibadh, Slc29a1,
Slc12a8, Serpina9, P2ry13, Camsap2, Pak6, Mansc1, Parp3, Dmac2l, Klra13-ps, Wdfy2, Cfap20dc, Hhat, Klrk1, Klrh1, Slc30a4, Pvr, Efcab7, Ly96, Cxcl10, Pdk2, Il1r2, Nrp1, Klrb1f, Tnf, Wdr12,
B4galnt4, Ptpn3, Prss41, Tex2, Art3, Lpar3, Il1rl1, Cd200, Cmtm7, Aktip, Suclg1, Tnfsf9, Cux1, Enc1, Klrb1a, Ptpn7, Wnt3, RP24-560O24.2, Lpgat1, Il7r, Fmnl3, Sh2b3, Cd70, Arl4d, Retreg1

Down-regulated or lower (248):
Il12rb1, Eps8l1, Tapbpl, Prr5l, Ogfrl1, Arf6, Septin4, Serp2, Tnfsf10, Gimap7, Enpp4, Chst12, Galnt17, Rassf1, Dclk2, Ubtf, Bex3, Foxo3, Vasp, Garin3, Bend6, Cd8a, Lpar5, Nccrp1, 3830403N18Rik,
Entpd1, Lrrk1, Dnajb6, Ripk3, Fmnl1, 2900026A02Rik, Asap2, Mxd1, 1600014C10Rik, Gpd2, Lsp1, Kremen2, Fgl2, Atp2b2, Tmprss6, Irak2, Ywhah, Smad7, Rab3ip, A930011G23Rik, Ppm1n, Cdk5rap1, Rgs3, Nnt, Gm11346,
Cdkn1b, Slc16a11, RP23-253I14.4, Cd7, Pde2a, Ddx23, Ggt1, BC049715, Slc27a4, Serpini1, Klra3, Dcun1d3, Slc16a6, Drc1, Klra14-ps, Phf11d, Pde4d, Cd55, Syne2, Enpp2, Sytl1, Myc, Ifi208, Ryr1, Afp,
Crim1, Cdk6, Gse1, Tnk2, Csnk1e, Ociad2, Acsbg1, Cd8b1, Plxdc1, Tor1aip1, Klrb1b, Crmp1, Enho, Rras2, Gm19087, Apol10b, Rexo5, Pik3ap1, Klf10, Cd244a, Osbpl3, Sclt1, Hsh2d, Acot7, Pdcd1,
Cracr2a, Paqr4, Zbtb42, Csprs, Dusp6, Filip1, Me3, Lpar6, Snai3, Nrp2, Socs3, 1700001O22Rik, Trbc1, Itga7, Tpm4, Ccr9, Padi2, Dnajc12, Capzb, Adgrg1, Fgfbp3, Ptk2b, Ech1, Clspn, Klrb1c,
Tmem254, Tox2, Pdgfb, Ier3, Trgv2, Perp, Dnajc9, Grb7, Npc2, Grap2, Pdzk1, Nmi, Apol7e, Cxcr6, Fam89a, Pim1, Slc16a13, Serpina3g, Pik3cd, Tap2, Pspc1, Sytl2, Gnb4, Apol9b, Adap1,
Faxc, Frmd4b, Hdac7, Arhgap9, Rom1, Klra9, Mturn, Sytl3, Il2rb, Mical2, Chaf1b, BC147527, Tdrp, Dusp10, Gm18752, Plekhf1, Mta3, Samhd1, Trac, Htra3, Acsf2, Gm28053, Zbtb32, Art2a, F12,
Galnt6, Mfsd2a, Rps6ka1, Tent5a, Ncf1, Ciapin1, Pitpnc1, Phf11b, Myo1g, Dkk3, Rnf213, Mgst2, Nap1l3, Tpm1, Sla2, Ier5l, Icam1, Gpr137b, Ark2c, Erp27, Irf1, Slc4a8, Dapk2, Dbnl, Itgad,
Gas7, Csk, Gem, Susd2, Carinh, Ide, Ermard, Pglyrp2, Bcl2, Jakmip1, Rorb, Tmem37, Apbb1, Epcam, Cmip, Kif19a, Dock10, Hip1r, GM42419, Skida1, Trgc2, Got1, Rnf19b, Gm17764, Srgap3,
Chsy1, Glrx, Psmb10, Armc7, Cd160, Scarb2, Gm5124, Cdca7l, Rcn3, Nkg7, Trub2, Oasl1, Smurf2, Aplp1, Agpat3, Tacc2, Naip5, Ttc16, Fndc5, Bspry, Panx1, Pak4, Abcb9

Study: GSE131643
